Organism: Homo sapiens
Source: Harmonizome dataset CM4AI KOLF21J CRISPRi Gene Perturbation Atlas
Set type: gene perturbation
Association: gene-gene perturbation associations by differential expression of gene A following perturbation of gene B
Measurement: gene expression by RNA-seq

Increased expression (247):
HRH1, SLC35G5, TMEM151A, HES5, RUNDC3B, HYAL4, TM4SF20, RASSF10, AZGP1, IL5RA, MTTP, ARHGAP36, PRSS41, UGT1A8, LURAP1L, NAPSA, MYO7B, UCN, AKR7L, COLEC10, KNG1, DMGDH, NANOS2, AKR1C2, MAGEA4,
SSTR3, SHCBP1L, OR5V1, SLC44A4, NAA11, FAM216B, PRDM12, CHRNB2, RTP4, TLDC2, PCDHGA12, ENG, CHTF8, NPIPA8, CCDC38, TAL2, CA6, SP7, ARHGEF15, SLC5A11, CXCL1, GUCY2D, TDRD1, KCNE1, CD68,
TTLL9, FCGR3B, CATSPERH, C3AR1, GPX6, CLDN16, SCEL, ADGRG3, ABCC11, IFIT1B, PAPOLB, ASB4, FOXC2, MYPN, OTOF, ALDOB, SPMAP1, THSD8, CSP2, DUSP13B, SRARP, H3-7, SMIM43, TMEM225B, CFAP206,
ERFE, ANGPTL8, HNF1A, GDF6, LIX1, SCN10A, C3orf80, DAO, REG4, ACTL10, OR2A1, LOC390937, NTRK2, SRPX2, CFHR3, FCER2, ANXA10, LRRC72, OPN4, VCX3A, WIPF1, TACR1, CACNG2, EXOC3L1, AMY2B,
C1orf167, SIM2, ZIC4, COX4I2, OR6B1, STAB1, TRADD, TMED6, ALDH3B1, GABRR3, SNX31, RANBP3L, P2RX3, KLK14, DCDC2B, MUC7, CFB, TDRD10, LRCOL1, EBF3, EBF4, IL17REL, GAL3ST2, EFCAB9, S100A14,
PTGIR, SMIM23, GOLGA6C, SIRPD, CHRNA9, BCL2L15, TMPPE, KCNA5, KCNA7, MEIS1, HPGDS, TM4SF19, CLEC18A, PLA2G5, SLC17A3, TMEM31, TP63, TBX1, ZC3H11D, UTS2R, CHIT1, CTXN2, OCM, FGR, CFAP61,
SLC4A1, EPHA5, ZNF831, CLEC7A, OXER1, C5AR2, SYTL4, ABCA10, SPINT4, CGA, TMEM86A, CEACAM20, RERGL, AMER2, ZNF534, SLITRK3, TNMD, TGM4, EIF3E, CMTM2, ANGPTL6, CMTM5, DDX4, FCN3, ANKRD62,
DNAH8, PGM5, IRX5, ANXA1, ADAMTS18, CRACDL, BORCS8, FBXO46, RGL4, OAF, HSD17B1, ABCC8, BEST1, TCF4, AP3S2, IFT70A, NUP50, CBLB, NEMF, ABCD4, TCERG1, ZNF189, HYLS1, HYAL2, MSH6,
KIF18B, OTUB2, F2RL1, TMC2, FCRLB, CD248, WBP2NL, CREG2, MYL11, TSEN34, GET4, TNS4, ANK1, TRAK1, FBLN7, SNTB1, AP3S1, LRRC43, LYL1, LRP10, H3C10, EAF1, FMR1, GPR158, VKORC1,
H1-5, MYO5C, DDR2, MOSMO, ZNF382, CARD19, PCNT, CDT1, PSMD10, PPIL4, PPM1F, TDG, PDCD6, ARHGAP23, RBM26, LHPP, NUP155, BLTP3A, ACOT2, DNAL1, SNRNP70, NMRK2

Decreased expression (124):
IRF2-DT, CXCL2, DPPA5, NUDT18, GNG11, S100A1, LGR5, COL15A1, PLEKHM3, RASSF6, REM2, TP53INP2, TNFSF10, MAFB, ZC3H11B, ADRA1D, SNRNP40, SLC9C2, HES4, MBLAC1, TMT1B, PVALEF, MISP3, APOBEC3B, CYP2C8,
ANO3, CCDC121, OVOL3, MIMS2, NPIPB9, GJA5, ZNF287, PI15, NCMAP, HCRTR1, MUC1, PSORS1C2, RGS11, CYP2C18, GCOM1, CSDC2, TP53I13, HUS1B, BAHCC1, SDCCAG8, CISH, DNAH12, AOC3, CHST5, SLC36A2,
ZBED8L, PWWP3B, TMEM115, KLC1, LMBRD2, STAC3, RAD1, CIPC, CDC5L, RASGRP2, LMNB2, DEF6, TMEM106A, CA3, CAMLG, TIMM29, GPR39, ZNF514, LATS1, UBASH3B, TRAPPC1, PDS5A, PDE4DIP, FYB2, POLR2L,
LMOD1, C2CD2L, RNF125, RRN3, INTS6L, ZNF525, UBE2E1, NMNAT1, MRPL34, ABCA12, POPDC3, SGSM2, ATCAY, RAB2A, PCYOX1, METTL25, MLYCD, RUMY4, ALDH1L1, KIAA1614, GPR137, DPY19L2, KLRG1, PPIC, FMN1,
ARL4C, VPS28, DERL1, BLZF1, GSDMB, ST14, CREB3L2, ZNF511, FCGRT, ENTPD1, MARCHF8, PFKFB3, ZNF250, SEPTIN3, SCAI, EIF4EBP3, EFNB1, IQCC, ABCE1, ABHD5, SETD7, CCDC25, PHOSPHO2-KLHL23, PRKX

Set: SHISA2
shisa family member 2.  (NCBI Entrez Gene Database, 387914)
